# GSE173873_4_v_3_stra8_mouse

Organism: Mus musculus (genes given as human orthologs)
Source: Harmonizome dataset RummaGEO Gene Perturbation Signatures
Set type: gene perturbation
Association: gene-gene perturbation associations by differential expression of genes across RNA-seq samples from NCBI GEO
Measurement: gene expression by RNA-seq

ra replicate wt germ cell culture vs ko20 ra replicate stra8 ko germ cell culture (RummaGEO, )

Increased expression (21):
- ALDH1B1 (aldehyde dehydrogenase 1 family member B1)
- ALX4 (ALX homeobox 4)
- C1QL1 (complement C1q like 1)
- CALCOCO2 (calcium binding and coiled-coil domain 2)
- CRTC3 (CREB regulated transcription coactivator 3)
- DDAH2 (DDAH family member 2, ADMA-independent)
- FGD3 (FYVE, RhoGEF and PH domain containing 3)
- GSC (goosecoid homeobox)
- HVCN1 (hydrogen voltage gated channel 1)
- IGSF21 (immunoglobin superfamily member 21)
- IRF2BPL (interferon regulatory factor 2 binding protein like)
- KDM2B (lysine demethylase 2B)
- NIN (ninein)
- PAX7 (paired box 7)
- PTCH1 (patched 1)
- RHOG (ras homolog family member G)
- SALL1 (spalt like transcription factor 1)
- SAMD4A (sterile alpha motif domain containing 4A)
- SCN2B (sodium voltage-gated channel beta subunit 2)
- SGSM1 (small G protein signaling modulator 1)
- TJP2 (tight junction protein 2)

Study: GSE173873
Link: https://rummageo.com/term-search?q=GSE173873
